Ivabradine (hydrochloride)_NCI-H2030
Homo sapiens, Harmonizome dataset Tahoe Therapeutics Tahoe 100M Perturbation Atlas

Ivabradine (hydrochloride) perturbation in NCI-H2030 cell line (Tahoe Therapeutics)

Set type: drug perturbation
Association: gene-drug perturbation associations by differential expression of gene following drug perturbation
Measurement: gene expression by RNA-seq

Increased expression (100):
GRAMD1B TXNRD1 AKAP12 NPM1 RPL4 ERRFI1 HSPA8 DYNC1H1 ASPH FTH1 MYL6 RPS12 RPL3 RPS3 HSP90AB1 AHNAK EIF4A1 SEMA3C ENO1 SYNCRIP RPS7 NAMPT DGKD DNAJC5 PTMA
EEF2 HNRNPU TPM3 RPL26 ETS1 RPS2 MT2A RPL37A APP SPTBN1 EEF1A1 TM4SF1 RPS4Y1 MYH9 RPL23 BNIP3 SDC4 YAP1 ITGB1 PPP1R15A EIF3A WDR43 FAM168A RPS27A HDGF
ACTG1 NTN4 FGB ARHGEF12 S100A6 THBS1 CXCL8 BIRC2 NNMT KLF6 HNRNPA1 BIRC3 FBL BZW1 VMP1 RPS17 PFDN2 BCLAF1 MKI67 LAPTM4A HDAC9 SPAG5 CFLAR TOP2A UCK2
RPL37 YBX1 ANP32B CCL2 TPM4 ITGA2 RPL5 CENPF HNRNPUL2 HNRNPR SF3B2 ILF2 PRDX1 TCIM YWHAE LAMB1 SNRNP200 MEMO1 NFE2L2 SET NOB1 RPL18 EIF4H ATG5 ANGPTL4

Decreased expression (100):
GAPDH ROBO2 THSD4 ERO1A FTL FNDC3B TMSB10 PDE4D IGF2 NFAT5 PABPC1 ARIH1 MAP1LC3B AP2B1 COPA WAC RAB7A PDIA3 CITED2 DOCK4 EGR1 ZFAND3 IGFBP3 HMGA1 HSP90B1
RICTOR FMNL2 ARHGAP26 CNOT1 ELL2 PFN1 HNRNPC FUS GLS2 ZSWIM6 FOXO3 PARD3 TRIO HSP90AA1 MKLN1 RPLP0 SPRED2 PITPNC1 HSPA5 PLOD2 POLR2A CCNL1 SLC38A2 TBL1XR1 EXT1
GPRC5A STC1 FBXO11 ITCH PHLDB2 HNRNPA2B1 SHANK2 SMOC1 SAMD4A RAB1A RPS5 RPL8 IMMP2L RPS6 VDAC1 NEBL PRR16 PUM2 ASH1L HMGB1 NDRG1 SPDYA RPS15 TMEM87A HP1BP3
ERBIN RBM39 CDKAL1 ARF4 TSC22D2 UBC BIRC6 DSCAM ABL2 BRD2 SLC2A3 MYO1E CHD1 RPL19 GFPT1 SLC35F3 PTP4A1 LRPPRC KCNMA1 ANKHD1 VPS13B RPL35A ZFHX3 AP1G1 EGFR
